Organism: Homo sapiens
Source: Harmonizome dataset CMAP Signatures of Differentially Expressed Genes for Small Molecules
Set type: small molecule perturbation
Association: gene-small molecule associations by differential expression of gene following small molecule perturbation
Measurement: gene expression by microarray

Increased expression (99):
- ICOS (inducible T cell costimulator)
- MLXIPL (MLX interacting protein like)
- ISG20L2 (interferon stimulated exonuclease gene 20 like 2)
- RIF1 (replication timing regulatory factor 1)
- BARX2 (BARX homeobox 2)
- SLC2A5 (solute carrier family 2 member 5)
- CEACAM1 (CEA cell adhesion molecule 1)
- ADGRL3 (adhesion G protein-coupled receptor L3)
- MBD2 (methyl-CpG binding domain protein 2)
- PLTP (phospholipid transfer protein)
- BDKRB1 (bradykinin receptor B1)
- PER1 (period circadian regulator 1)
- ACRV1 (acrosomal vesicle protein 1)
- SOX15 (SRY-box transcription factor 15)
- ZCCHC24 (zinc finger CCHC-type containing 24)
- RABEP2 (rabaptin, RAB GTPase binding effector protein 2)
- DIO2 (iodothyronine deiodinase 2)
- LCT (lactase)
- TRIM10 (tripartite motif containing 10)
- LINC00574 (long independently transcribed non-coding RNA 574)
- PTPRM (protein tyrosine phosphatase receptor type M)
- DOK4 (docking protein 4)
- PLCD1 (phospholipase C delta 1)
- HOXB6 (homeobox B6)
- GFAP (glial fibrillary acidic protein)
- NPHP1 (nephrocystin 1)
- GK (glycerol kinase)
- NPY (neuropeptide Y)
- CTNS (cystinosin, lysosomal cystine transporter)
- THRB (thyroid hormone receptor beta)
- RUNX1 (RUNX family transcription factor 1)
- SNTB2 (syntrophin beta 2)
- PLA2R1 (phospholipase A2 receptor 1)
- GATM (glycine amidinotransferase)
- LIMK1 (LIM domain kinase 1)
- SEMA6B (semaphorin 6B)
- EDNRA (endothelin receptor type A)
- BRF1 (BRF1 general transcription factor IIIB subunit)
- COL14A1 (collagen type XIV alpha 1 chain)
- HYAL1 (hyaluronidase 1)
- SLC28A3 (solute carrier family 28 member 3)
- HSF4 (heat shock transcription factor 4)
- ADAM5 (ADAM metallopeptidase domain 5 (pseudogene))
- BAIAP2 (BAR/IMD domain containing adaptor protein 2)
- ALOXE3 (arachidonate epidermal lipoxygenase 3)
- APAF1 (apoptotic peptidase activating factor 1)
- IL11 (interleukin 11)
- BICC1 (BicC family RNA binding protein 1)
- NOVA2 (NOVA alternative splicing regulator 2)
- ZNF415 (zinc finger protein 415)
- FBXL7 (F-box and leucine rich repeat protein 7)
- AFF1 (ALF transcription elongation factor 1)
- RPS6KA2 (ribosomal protein S6 kinase A2)
- AP1S1 (adaptor related protein complex 1 subunit sigma 1)
- ACADS (acyl-CoA dehydrogenase short chain)
- NXPE3 (neurexophilin and PC-esterase domain family member 3)
- SLC30A3 (solute carrier family 30 member 3)
- HTR3A (5-hydroxytryptamine receptor 3A)
- MEAK7 (MTOR associated protein MEAK7)
- FRMD1 (FERM domain containing 1)
- CDK5R2 (cyclin dependent kinase 5 regulatory subunit 2)
- KCNG1 (potassium voltage-gated channel modifier subfamily G member 1)
- FOSL2 (FOS like 2, AP-1 transcription factor subunit)
- PLAAT4 (phospholipase A and acyltransferase 4)
- SLC11A1 (solute carrier family 11 member 1)
- MUC2 (mucin 2, oligomeric mucus/gel-forming)
- S100A7 (S100 calcium binding protein A7)
- MUC3B (mucin 3B, cell surface associated)
- ADAM12 (ADAM metallopeptidase domain 12)
- E2F2 (E2F transcription factor 2)
- RTEL1 (regulator of telomere elongation helicase 1)
- NOD2 (nucleotide binding oligomerization domain containing 2)
- SAG (S-antigen visual arrestin)
- NR4A2 (nuclear receptor subfamily 4 group A member 2)
- TP63 (tumor protein p63)
- GJA8 (gap junction protein alpha 8)
- MXD4 (MAX dimerization protein 4)
- HPGD (15-hydroxyprostaglandin dehydrogenase)
- CYP3A5 (cytochrome P450 family 3 subfamily A member 5)
- HTR1B (5-hydroxytryptamine receptor 1B)
- ID4 (inhibitor of DNA binding 4)
- TBX3 (T-box transcription factor 3)
- MORN1 (MORN repeat containing 1)
- SLC7A4 (solute carrier family 7 member 4)
- IGKV3-20 (immunoglobulin kappa variable 3-20)
- NR4A1 (nuclear receptor subfamily 4 group A member 1)
- LAMC3 (laminin subunit gamma 3)
- TRIM36 (tripartite motif containing 36)
- FZD9 (frizzled class receptor 9)
- LAT2 (linker for activation of T cells family member 2)
- SERHL2 (serine hydrolase like 2)
- PPP3R1 (protein phosphatase 3 regulatory subunit B, alpha)
- IGFBP5 (insulin like growth factor binding protein 5)
- KIF21B (kinesin family member 21B)
- KLF13 (KLF transcription factor 13)
- OBSCN (obscurin, cytoskeletal calmodulin and titin-interacting RhoGEF)
- TNFRSF25 (TNF receptor superfamily member 25)
- GYPB (glycophorin B (MNS blood group))
- ITGB7 (integrin subunit beta 7)

Decreased expression (98):
- SP1 (Sp1 transcription factor)
- B4GALT2 (beta-1,4-galactosyltransferase 2)
- SCN1B (sodium voltage-gated channel beta subunit 1)
- SPINK5 (serine peptidase inhibitor Kazal type 5)
- TM4SF5 (transmembrane 4 L six family member 5)
- CD83 (CD83 molecule)
- HOXC10 (homeobox C10)
- SH2D4A (SH2 domain containing 4A)
- PICK1 (protein interacting with PRKCA 1)
- MACF1 (microtubule actin crosslinking factor 1)
- CLIP4 (CAP-Gly domain containing linker protein family member 4)
- LRRC37A3 (leucine rich repeat containing 37 member A3)
- ZNF205 (zinc finger protein 205)
- MAP3K1 (mitogen-activated protein kinase kinase kinase 1)
- PADI3 (peptidyl arginine deiminase 3)
- C1orf54 (chromosome 1 open reading frame 54)
- TESC (tescalcin)
- MAP4K2 (mitogen-activated protein kinase kinase kinase kinase 2)
- SAYSD1 (SAYSVFN motif domain containing 1)
- KIT (KIT proto-oncogene, receptor tyrosine kinase)
- CACNA1H (calcium voltage-gated channel subunit alpha1 H)
- MICAL1 (microtubule associated monooxygenase, calponin and LIM domain containing 1)
- CDK3 (cyclin dependent kinase 3)
- MBNL3 (muscleblind like splicing regulator 3)
- DEPDC5 (DEP domain containing 5, GATOR1 subcomplex subunit)
- DBF4B (DBF4B-CDC7 kinase regulatory subunit)
- POMT2 (protein O-mannosyltransferase 2)
- XAB2 (XPA binding protein 2)
- CTAGE9 (CTAGE family member 9)
- NFKBIB (NFKB inhibitor beta)
- ACTG2 (actin gamma 2, smooth muscle)
- GSTP1 (glutathione S-transferase pi 1)
- IFT70A (intraflagellar transport 70A)
- IFI27 (interferon alpha inducible protein 27)
- HDAC11 (histone deacetylase 11)
- GPR27 (G protein-coupled receptor 27)
- APLP1 (amyloid beta precursor like protein 1)
- CATSPERZ (catsper channel auxiliary subunit zeta)
- ASIC3 (acid sensing ion channel subunit 3)
- ZNF41 (zinc finger protein 41)
- GAMT (guanidinoacetate N-methyltransferase)
- RAB33B (RAB33B, member RAS oncogene family)
- ELSPBP1 (epididymal sperm binding protein 1)
- CEP85 (centrosomal protein 85)
- DNAJC28 (DnaJ heat shock protein family (Hsp40) member C28)
- TUBA4B (tubulin alpha 4b)
- CD82 (CD82 molecule)
- HEY2 (hes related family bHLH transcription factor with YRPW motif 2)
- KCNN2 (potassium calcium-activated channel subfamily N member 2)
- ZNF286A (zinc finger protein 286A)
- PCDHB3 (protocadherin beta 3)
- SCARA3 (scavenger receptor class A member 3)
- DNAJA4 (DnaJ heat shock protein family (Hsp40) member A4)
- SLC3A1 (solute carrier family 3 member 1)
- DENND2B (DENN domain containing 2B)
- FSHB (follicle stimulating hormone subunit beta)
- ZNF639 (zinc finger protein 639)
- CLCN6 (Cl-/H+ antiporter 6)
- CLBA1 (clathrin binding box of aftiphilin containing 1)
- CPNE7 (copine 7)
- ZNF350 (zinc finger protein 350)
- DDX51 (DEAD-box helicase 51)
- CDKN2AIP (CDKN2A interacting protein)
- TDRD1 (tudor domain containing 1)
- ODAD2 (outer dynein arm docking complex subunit 2)
- NUDT18 (nudix hydrolase 18)
- SPACA9 (sperm acrosome associated 9)
- PAIP2B (poly(A) binding protein interacting protein 2B)
- CA5BP1 (carbonic anhydrase 5B pseudogene 1)
- TBC1D2 (TBC1 domain family member 2)
- SLC2A11 (solute carrier family 2 member 11)
- ZNF506 (zinc finger protein 506)
- ZNF37BP (zinc finger protein 37B, pseudogene)
- PARP3 (poly(ADP-ribose) polymerase family member 3)
- CDH18 (cadherin 18)
- SNTA1 (syntrophin alpha 1)
- A4GALT (alpha 1,4-galactosyltransferase (P1PK blood group))
- KCNK5 (potassium two pore domain channel subfamily K member 5)
- ZBTB44 (zinc finger and BTB domain containing 44)
- C8orf44 (chromosome 8 putative open reading frame 44)
- RNF208 (ring finger protein 208)
- HOXA4 (homeobox A4)
- C11orf21 (chromosome 11 open reading frame 21)
- PIGN (phosphatidylinositol glycan anchor biosynthesis class N)
- GPR143 (G protein-coupled receptor 143)
- FBXL8 (F-box and leucine rich repeat protein 8)
- ETV6 (ETS variant transcription factor 6)
- LOC390998
- NPY1R (neuropeptide Y receptor Y1)
- SOAT2 (sterol O-acyltransferase 2)
- DNAI7 (dynein axonemal intermediate chain 7)
- TBC1D19 (TBC1 domain family member 19)
- PCDHA9 (protocadherin alpha 9)
- ATG16L1 (autophagy related 16 like 1)
- TOR4A (torsin family 4 member A)
- PLEKHB1 (pleckstrin homology domain containing B1)
- VPS9D1 (VPS9 domain containing 1)
- MYO1F (myosin IF)

Gene set: Prestwick-1100-4356
